Organism: Homo sapiens
Source: CM4AI KOLF21J CRISPRi Gene Perturbation Atlas, Harmonizome

Up-regulated genes (274):
CDH10 LRRD1 CD8A VWA7 PROM1 C11orf87 PRR23C PTPRH FAM234B H1-6 CXCR2 TSPAN19 FOLR1 PTGER1 ACSL5 MLIP LRRC19 ODF4 PCDHB9 ELOA2 MAP1LC3B2 OPRL1 CD160 TCHH MAGEB1
KLRF1 DACT3 SP100 FOXD1 TP53BP1 CTAGE9 C10orf88 C19orf67 OR56A5 AGAP2 HNF1A AKAP3 GOLGA6D SPRN SMIM45 MEIKIN R3HDML FTO CCER2 AKR7A2 PTPRE TEX38 SLC6A3 CFHR5 MYH1
PCDHB11 PSORS1C1 HRG ZFC3H1 FNDC9 CEP152 AWAT1 RGS8 OR52H1 LRRIQ4 CD34 TPPP3 CSNK2A2IP CSAG1 MTTP IFT140 CRYGA GMEB1 B4GALNT2 NKX6-2 NOX3 TMEM52B GALNT5 IL17RC GABRD
TMEM86A FBP1 C1orf162 SLA TLE6 CYP4B1 MTG2 ALAS2 SCG2 NGEF TIPE2 SFTPB DDX53 LY96 FOXE3 CAPSL ITIH2 LCN15 ETV1 TNFRSF13C PRSS36 FUT1 TDRD9 PXDC1 LDHAL6A
CAPN10 GRIK4 CLEC18C RELN CTSB COX7B2 DSG3 PCDH12 FAM90A26 PLA1A KLF2 RBM20 SMIM41 ZNF100 PAGE4 PGBDF TMOD4 ITPKA PIK3C2G BARX1 CASR SRCAP ECM1 MMEL1 FAM167B
LYSET HPR JSRP1 GOLGA6B HNF4A DAO MAP3K1 CD163 AQP7 GNA15 MOBP FIBIN CTXND1 DYDC1 WDR89 ANGPTL5 IL4 G6PC3 MAPRE1 EQTN TG UBQLNL C5AR2 IRAG2 ECEL1
LCN12 IGFBP1 FBXO39 H2BC3 AMN ELAVL4 GOLGA8R FCMR CSRP1 TMEM132D DLK2 PYHIN1 CPHXL DRC5 CHI3L1 PABPC1L2B PCDH8 RGPD3 SLC22A10 SOWAHB CADM2 TNFRSF10D BBS10 FGF22 NMNAT2
RHOJ ZNF98 PDE1B HAL AQP1 POLD1 SP7 MORC1 CARD9 USP26 C8orf48 CFAP276 FABP1 NXNL1 CARD8 ZNF705D MAGIX RUFY4 DYNAP TMEM106C ARL5C MEIG1 LPAR5 PEAK3 PPP1R2C
TACSTD2 ADAM29 CTSS VSX1 SPMAP1 COX7A1 MAGEA2B TMEM63B VPS26A CLEC5A UCN MIA CAMK1G CKB ANKRD2 NFIB AGR3 NR4A3 TMEM218 ENTHD1 TMEM225B BGN GNG5B NPSR1 RFX6
LPO NYX TRNP1 RASSF7 B4GALNT1 CCN6 MALL ABCF3 PSME4 RBM39 PNMA5 DCDC2B MGP VSX2 GARNL3 LOC112694756 GALR3 CXCR5 ASB15 MLC1 OTOP3 ANGPTL8 TEX29 CLDN2 DMRTC1
OLIG3 FBXO5 B3GNT8 AHSA1 AMER2 LOC124900192 C7 TGM1 CIMIP2B SLC9A3 SOST NEU4 SETD5 ARFIP2 TMEM185A HMGCLL1 COXFA4L3 GARIN1A CFAP206 SPRR1B ABCA9 GRIFIN HAS1 MEOX1

Silenced gene: NRIP3
